Organism: Homo sapiens
Source: Enrichr library LINCS L1000 Chem Pert
Set type: genes differentially expressed after treatment with a drug or compound
Resource: https://clue.io/

Up-regulated or higher (67):
- ABAT (4-aminobutyrate aminotransferase)
- ADO (2-aminoethanethiol dioxygenase)
- ANKRD36B (ankyrin repeat domain 36B)
- APOD (apolipoprotein D)
- BCAM (basal cell adhesion molecule (Lutheran blood group))
- BIK (BCL2 interacting killer)
- BLNK (B cell linker)
- BTG1 (BTG anti-proliferation factor 1)
- CALCOCO1 (calcium binding and coiled-coil domain 1)
- CCDC28A (coiled-coil domain containing 28A)
- CCNG2 (cyclin G2)
- CD44 (CD44 molecule (IN blood group))
- CEP57 (centrosomal protein 57)
- COBL (cordon-bleu WH2 repeat protein)
- COLEC12 (collectin subfamily member 12)
- DDIT4 (DNA damage inducible transcript 4)
- DNAJC12 (DnaJ heat shock protein family (Hsp40) member C12)
- EFNA1 (ephrin A1)
- EIF4B (eukaryotic translation initiation factor 4B)
- ERBB3 (erb-b2 receptor tyrosine kinase 3)
- FOS (Fos proto-oncogene, AP-1 transcription factor subunit)
- FOXO4 (forkhead box O4)
- FXYD3 (FXYD domain containing ion transport regulator 3)
- GOLGA8B (golgin A8 family member B)
- GRB7 (growth factor receptor bound protein 7)
- H1-0 (H1.0 linker histone)
- H2AC25 (H2A clustered histone 25)
- HBP1 (HMG-box transcription factor 1)
- HECA (HECA ribonucleoprotein granule regulator)
- HERPUD1 (homocysteine inducible ER protein with ubiquitin like domain 1)
- HMOX1 (heme oxygenase 1)
- HSD17B11 (hydroxysteroid 17-beta dehydrogenase 11)
- HSPA2 (heat shock protein family A (Hsp70) member 2)
- IGFBP2 (insulin like growth factor binding protein 2)
- IRS2 (insulin receptor substrate 2)
- KDM3A (lysine demethylase 3A)
- KLHL24 (kelch like family member 24)
- LETMD1 (LETM1 domain containing 1)
- LOC100272216
- LOC728855
- MT1F (metallothionein 1F)
- MVP (major vault protein)
- MXI1 (MAX interactor 1, dimerization protein)
- MYB (MYB proto-oncogene, transcription factor)
- NAP1L1 (nucleosome assembly protein 1 like 1)
- PAWR (pro-apoptotic WT1 regulator)
- PIK3IP1 (phosphoinositide-3-kinase interacting protein 1)
- QPCT (glutaminyl-peptide cyclotransferase)
- RAB40B (RAB40B, member RAS oncogene family)
- RASSF2 (Ras association domain family member 2)
- RBM47 (RNA binding motif protein 47)
- RFX5 (regulatory factor X5)
- SAT1 (spermidine/spermine N1-acetyltransferase 1)
- SCGB1D2 (secretoglobin family 1D member 2)
- SGK1 (serum/glucocorticoid regulated kinase 1)
- SH3BGRL (SH3 domain binding glutamate rich protein like)
- SNHG32 (small nucleolar RNA host gene 32)
- SOCS2 (suppressor of cytokine signaling 2)
- SORL1 (sortilin related receptor 1)
- TCF4 (transcription factor 4)
- TFAP2B (transcription factor AP-2 beta)
- TMT1A (thiol methyltransferase 1A)
- TNFSF10 (TNF superfamily member 10)
- TPP1 (tripeptidyl peptidase 1)
- TUBA1A (tubulin alpha 1a)
- YPEL5 (yippee like 5)
- ZNF277 (zinc finger protein 277)

Down-regulated or lower (45):
SUV39H1, SFN, GINS2, RANBP1, TUBA4A, ANGPT1, AGT, IMPA2, FAH, PDXK, ABCD3, NPR3, SLC7A5, CAPN1, TUBB6, FASN, GALE, MCM10, TUBG1, RBP4, AKR1C1, CLU, HPGD, NQO1, EREG,
IFI44L, CDC25A, MYBL2, AKR1C2, CD36, LAGE3, RGS4, GBP1, PGC, IGFBP6, SLPI, MET, DKK1, AK1, TUBB2A, HSPA8, CDC6, HAS2, CD69, LRRN3

Set: LJP005 MCF7 24H-BYL719-3.33
